CPC006 MDST8 6H-sid 26681509-88.8
Homo sapiens, Enrichr library LINCS L1000 Chem Pert

Set type: genes differentially expressed after treatment with a drug or compound
Resource: https://clue.io/

Up-regulated or higher (101):
MYDGF GAA CWH43 BMP7 CLEC4A ERC2-IT1 CRYGA CASP6 CCHCR1 AIF1 ITGB4 FSHB BBLN CRB1 ISYNA1 GZMB DAP CHD3 GYS1 KHDRBS3 NUP214 ALDOB RPAIN FBXO24 PAIP1
ZNF638 PSMB10 RSU1 CDC40 CORO1A AKR1C3 CRTC3 PHGDH ADH5 ARID5B KAT7 GOLGA2 CR2 DNTTIP2 SASH3 HMBS AMZ2 NREP PIK3C3 ASRGL1 KLHL26 HRC ITSN2 EZH1 MELK
BSPRY ANKMY1 ATP2A3 GAR1 CCL25 HSP90B1 APOC1 IFNA21 C5 PPFIBP1 CCR3 CDC45 NRG1 IRS4 ATP11B STAMBP APMAP ATP2B2 STX1A MARS1 EIF4B PRY PTK2B DKC1 DTL
ELK4 COPS8 PRB1 RBM15B ACO2 DICER1 VIPAS39 TAF4 ADCY2 CRYGB IGHM EDNRB KIF5C CACYBP CCDC25 CNOT8 CBLL1 CYLD TRMT5 DPH5 AAK1 CRY2 UTP25 HSPH1 COPS7A
DSG2

Down-regulated or lower (64):
- COX7C (cytochrome c oxidase subunit 7C)
- FKBP4 (FKBP prolyl isomerase 4)
- YRDC (yrdC N6-threonylcarbamoyltransferase domain containing)
- IMPG1 (interphotoreceptor matrix proteoglycan 1)
- ADRB3 (adrenoceptor beta 3)
- BMP3 (bone morphogenetic protein 3)
- AP1M2 (adaptor related protein complex 1 subunit mu 2)
- TLK1 (tousled like kinase 1)
- ABCA6 (ATP binding cassette subfamily A member 6)
- NRF1 (nuclear respiratory factor 1)
- CCND2 (cyclin D2)
- HTT (huntingtin)
- PHC1 (polyhomeotic homolog 1)
- CD207 (CD207 molecule)
- RAB11FIP2 (RAB11 family interacting protein 2)
- FXYD5 (FXYD domain containing ion transport regulator 5)
- BCAR3 (BCAR3 adaptor protein, NSP family member)
- CPA2 (carboxypeptidase A2)
- LST1 (leukocyte specific transcript 1)
- CTSS (cathepsin S)
- RMC1 (regulator of MON1-CCZ1)
- ABCA5 (ATP binding cassette subfamily A member 5)
- ARHGAP25 (Rho GTPase activating protein 25)
- LDHC (lactate dehydrogenase C)
- SH3BP5 (SH3 domain binding protein 5)
- ASMTL (acetylserotonin O-methyltransferase like)
- ASIP (agouti signaling protein)
- KIF14 (kinesin family member 14)
- ADRA2B (adrenoceptor alpha 2B)
- ASAH1 (N-acylsphingosine amidohydrolase 1)
- ZNF862 (zinc finger protein 862)
- TCP10L3 (t-complex 10 like 3 (pseudogene))
- IGFALS (insulin like growth factor binding protein acid labile subunit)
- EID1 (EP300 interacting inhibitor of differentiation 1)
- HFE (homeostatic iron regulator)
- HLA-DMA (major histocompatibility complex, class II, DM alpha)
- LINC01565 (long independently transcribed non-coding RNA 1565)
- DYRK2 (dual specificity tyrosine phosphorylation regulated kinase 2)
- ACOX1 (acyl-CoA oxidase 1)
- TCF12 (transcription factor 12)
- F7 (coagulation factor VII)
- CNOT6 (CCR4-NOT transcription complex subunit 6)
- CYP2A7P1 (cytochrome P450 family 2 subfamily A member 7 pseudogene 1)
- ITCH (itchy E3 ubiquitin protein ligase)
- NCK2 (NCK adaptor protein 2)
- PMS2P5 (PMS1 homolog 2, mismatch repair system component pseudogene 5)
- NRP1 (neuropilin 1)
- IFT81 (intraflagellar transport 81)
- CHD8 (chromodomain helicase DNA binding protein 8)
- PDE4DIP (phosphodiesterase 4D interacting protein)
- CIRBP (cold inducible RNA binding protein)
- NRSN2 (neurensin 2)
- CENPS (centromere protein S)
- UBE3C (ubiquitin protein ligase E3C)
- CPSF7 (cleavage and polyadenylation specific factor 7)
- DLEC1 (DLEC1 cilia and flagella associated protein)
- ADCK2 (aarF domain containing kinase 2)
- IRF5 (interferon regulatory factor 5)
- NRTN (neurturin)
- CCNC (cyclin C)
- EPB41L1 (erythrocyte membrane protein band 4.1 like 1)
- LLPH (LLP homolog, long-term synaptic facilitation factor)
- LEF1 (lymphoid enhancer binding factor 1)
- RAB3GAP2 (RAB3 GTPase activating non-catalytic protein subunit 2)
